Set: Pravastatin (sodium)_SW480
Species: Homo sapiens
Database: Harmonizome dataset Tahoe Therapeutics Tahoe 100M Perturbation Atlas
Description: Pravastatin (sodium) perturbation in SW480 cell line (Tahoe Therapeutics)
Set type: drug perturbation
Association: gene-drug perturbation associations by differential expression of gene following drug perturbation
Measurement: gene expression by RNA-seq

Increased expression (100):
TMSB10, PDGFA, AKAP12, NKD1, HNRNPA2B1, VIM, ITGA6, NAV2, PTPRN2, ESYT2, BIRC6, DCBLD2, RPL23, RPS3, YWHAE, CD46, MAML2, ETNK1, TOP2A, RACK1, SLC2A1, RPL37A, HSP90AB1, PPFIBP1, KRT18,
KRT8, PGK1, OGA, ASAP2, TMEM41B, RPS8, UBA6, THOC2, SEC31A, ANLN, AFDN, SMC4, RPL26, GARS1, FYN, MGAT5, RUNX1, DIAPH3, ARL6IP1, WDFY2, S100A6, EEF1G, LUC7L3, SLC25A5, HSPD1,
TMCC1, RPS12, HNRNPH1, RPS21, PCBP2, CDH13, EIF2S2, DUSP6, RPL35A, ZNF292, TOMM20, ENO1, KRT5, BZW1, PNISR, GNPDA1, VMP1, RPS4X, GPRC5A, GBE1, ANKRD10, TPI1, RAI1, RAB6A, SYNE3,
ABHD2, GLS2, RPLP2, RPS19, LRRFIP1, MACF1, DDIT4, RAD21, TMSB4X, HOXB6, JAG1, UTRN, RPL12, RPL18, EEPD1, CTBP2, RPL31, ATP11A, NUDT4, LGALS1, MT2A, ANKRD11, UPF3B, CANX, TNKS

Decreased expression (100):
- GAPDH (glyceraldehyde-3-phosphate dehydrogenase)
- ITPR2 (inositol 1,4,5-trisphosphate receptor type 2)
- SYT1 (synaptotagmin 1)
- RPS2 (ribosomal protein S2)
- SLC5A3 (solute carrier family 5 member 3)
- DSPP (dentin sialophosphoprotein)
- TPT1 (tumor protein, translationally-controlled 1)
- MAN1A1 (mannosidase alpha class 1A member 1)
- HSPA8 (heat shock protein family A (Hsp70) member 8)
- AXIN2 (axin 2)
- HUWE1 (HECT, UBA and WWE domain containing E3 ubiquitin protein ligase 1)
- NPM1 (nucleophosmin 1)
- SERPINE1 (serpin family E member 1)
- HSP90AA1 (heat shock protein 90 alpha family class A member 1)
- EGR1 (early growth response 1)
- EIF4G2 (eukaryotic translation initiation factor 4 gamma 2)
- IPO7 (importin 7)
- PABPC1 (poly(A) binding protein cytoplasmic 1)
- ACTG1 (actin gamma 1)
- RBM39 (RNA binding motif protein 39)
- H1-4 (H1.4 linker histone, cluster member)
- WNK1 (WNK lysine deficient protein kinase 1)
- WWOX (WW domain containing oxidoreductase)
- TNS3 (tensin 3)
- ATP1B3 (ATPase Na+/K+ transporting subunit beta 3)
- YAP1 (Yes1 associated transcriptional regulator)
- CLTC (clathrin heavy chain)
- CCND1 (cyclin D1)
- PDE4D (phosphodiesterase 4D)
- ANKHD1 (ankyrin repeat and KH domain containing 1)
- NFAT5 (nuclear factor of activated T cells 5)
- NIPBL (NIPBL cohesin loading factor)
- RAB10 (RAB10, member RAS oncogene family)
- LRPPRC (leucine rich pentatricopeptide repeat containing)
- MYCBP2 (MYC binding protein 2)
- CD44 (CD44 molecule (IN blood group))
- IGF2 (insulin like growth factor 2)
- ZBTB38 (zinc finger and BTB domain containing 38)
- RPL38 (ribosomal protein L38)
- RPL21 (ribosomal protein L21)
- TBL1XR1 (TBL1X/Y related 1)
- EMP1 (epithelial membrane protein 1)
- RPL3 (ribosomal protein L3)
- SDK1 (sidekick cell adhesion molecule 1)
- CSNK1A1 (casein kinase 1 alpha 1)
- NCEH1 (neutral cholesterol ester hydrolase 1)
- CCT6A (chaperonin containing TCP1 subunit 6A)
- SMARCC1 (SWI/SNF related BAF chromatin remodeling complex subunit C1)
- ADGRL2 (adhesion G protein-coupled receptor L2)
- LMO7 (LIM domain 7)
- XPO1 (exportin 1)
- CNBP (CCHC-type zinc finger nucleic acid binding protein)
- PAPOLA (poly(A) polymerase alpha)
- MATR3 (matrin 3)
- LOC102724023 (glutamine amidotransferase class 1 domain containing 3B)
- COBL (cordon-bleu WH2 repeat protein)
- CBFB (core-binding factor subunit beta)
- TARS1 (threonyl-tRNA synthetase 1)
- PDIA3 (protein disulfide isomerase family A member 3)
- COA1 (cytochrome c oxidase assembly factor 1)
- ARIH1 (ariadne RBR E3 ubiquitin protein ligase 1)
- MCC (MCC regulator of Wnt signaling pathway)
- STAU1 (staufen double-stranded RNA binding protein 1)
- SLC2A3 (solute carrier family 2 member 3)
- SETX (senataxin)
- GOLGB1 (golgin B1)
- CTNNB1 (catenin beta 1)
- PTPN14 (protein tyrosine phosphatase non-receptor type 14)
- ZSWIM6 (zinc finger SWIM-type containing 6)
- MYO10 (myosin X)
- TIMP2 (TIMP metallopeptidase inhibitor 2)
- ARL15 (ARF like GTPase 15)
- IGF2BP2 (insulin like growth factor 2 mRNA binding protein 2)
- SERINC5 (serine incorporator 5)
- ROBO2 (roundabout guidance receptor 2)
- KPNA4 (karyopherin subunit alpha 4)
- H1-5 (H1.5 linker histone, cluster member)
- CAPRIN1 (cell cycle associated protein 1)
- USP47 (ubiquitin specific peptidase 47)
- CTSB (cathepsin B)
- GPATCH8 (G-patch domain containing 8)
- NOLC1 (nucleolar and coiled-body phosphoprotein 1)
- TSC22D1 (TSC22 domain family member 1)
- DNAJC5 (DnaJ heat shock protein family (Hsp40) member C5)
- UBAP2 (ubiquitin associated protein 2)
- MSN (moesin)
- HMGB1 (high mobility group box 1)
- RBP1 (retinol binding protein 1)
- TXNRD1 (thioredoxin reductase 1)
- FGFR1OP2 (FGFR1 oncogene partner 2)
- GPHN (gephyrin)
- YBX3 (Y-box binding protein 3)
- FNIP1 (folliculin interacting protein 1)
- SNTB1 (syntrophin beta 1)
- ERBIN (erbb2 interacting protein)
- PCDH9 (protocadherin 9)
- PDZD8 (PDZ domain containing 8)
- TXNIP (thioredoxin interacting protein)
- STK38L (serine/threonine kinase 38 like)
- FHIT (fragile histidine triad diadenosine triphosphatase)
